Organism: Homo sapiens
Source: DSigDB
Evidence: expression signature from Connectivity Map microarrays

Down in HL60 cells (17):
IFFO1, IDS, TRMT2B, ZBED4, CWC25, ENGASE, JAG2, ASMTL, CFLAR, CEP83, HTT, PI4K2A, RNF41, PTGS1, ZNF696, PPFIA1, CNNM3

Up in HL60 cells (227):
SMURF1, RREB1, H3C10, ALDOAP2, KCNQ1OT1, IL1RN, SNORD102, LAMB1, ZNF440, BLTP1, VCY1B, TACR1, TRPC4, RPL21P28, BAZ1B, GPR3, FGF8, CEP112, HMGB1P17, ZNF415, AKAP5, BRINP1, EDN3, UGT2B15, ARHGAP28,
PMS2P1, PSMD5, TUB, LILRP2, CALML3, LILRB2, PRB1, ZNF334, TSPY1, PLXDC1, SIX3, NAG18, MAGI2, AZGP1, SMARCA1, H3C8, PIK3R4, NTM, SPRR1A, CCDC198, HABP4, LAMB4, CEACAM1, H3C6, SNAPC5,
CYP2U1, CDHR2, FLT3LG, TSSK2, AKAP4, GABBR2, LOC100996761, PDLIM5, KYNU, CC2D1A, PAX8, ZBTB7A, PCDHA2, CEACAM7, TM4SF1, PBOV1, TSSK1B, POLH, SLC11A1, IL2, LMF1, RALGPS1, BEND5, ZNF81, AAK1,
LOC653513, PHF2, SSX1, MRE11, KHDRBS2, TJP3, AKAP17A, SLC35E3, BRAP, TAF13, LOC643733, SMARCE1P2, MEP1B, H3C2, LY6D, SP100, HOXD10, PHLPP1, KCNB2, NKX2-1, DLGAP1, SMR3B, PBRM1, PMS2P5, TCL6,
FABP7, TF, PPP1R3A, NRP1, UTP14A, EEA1, SGCD, GTPBP4, PDX1, FOXA2, TFAP2A, PKD2L2, RBPMS, FGFR2, RPL21, XCL2, TESPA1, LZTS1, SPAG8, SCAND2P, GRM8, PRMT2, H3C12, HMGB3P30, HOXA6,
ABO, LARGE1, PDAP1, H3C3, PDE6C, PTGER3, DLX6, LOC101060181, CSHL1, L3MBTL1, SIGLEC8, ZNF407, CST1, SYT5, CXCL14, TNP2, PMS2P6, PRB3, POM121L9P, EBF2, LOC57399, H3C1, PDE6A, FOXP3, ADCY8,
DES, FST, VCY, SNORA27, NRG1, KCND3, SPATA1, DNAJB12, AFDN, MYH8, CDH6, HTR7P1, BCL2L1, ALDOB, H3C4, IFT74, DLX4, CPN2, KRT8P12, OMD, KIF1C, SPRR2B, ZXDB, SCT, FHL1,
MUC5B, H3C11, DMP1, FRMD4B, LOC100996724, IGFBP5, LOC441259, RCAN3, CAVIN3, TRO, APOB, PLA2G5, IL4, PDE4DIP, LIMD1, EVI5, TFPI, ADAMTS2, CORT, LOC727983, MYL1, MAB21L2, XCL1, SPTLC3, MYL10,
KRT8P17, TMT1A, RARA, ZNF44, SEMA6A, ARHGEF10, SOX5P1, ANG, LSS, VNN1, DSPP, NF2, BFSP1, ADAM3A, TMPRSS4, XYLB, SPSB1, RNF6, GABRA3, MUC5AC, ZNF711, ADRA1D, H3C7, ZC3H7B, HOXD13,
MAP1A, RERE

Up in MCF7 cells (1):
S100A8

Down in PC3 cells (2):
RAD23B SLC39A1

Up in PC3 cells (2):
ZNF652, ATM

Compound: clidinium bromide
